Silenced gene: SAMD14
Species: Homo sapiens
Database: CM4AI KOLF21J CRISPRi Gene Perturbation Atlas, Harmonizome

Up-regulated genes (243):
AANAT, ABCA4, ABCD2, ADRA1B, AGR2, AGR3, AKR1B10, ALOXE3, ANGPTL5, ANKRD40CL, ARC, ARL13A, ARNT2, ASB17, ASB4, ATP5PO, AVPR2, B3GNT6, BLNK, BTBD2, BTF3L4, C9, CAT, CBY2, CCDC154,
CCDC170, CCDC92B, CCN5, CD177, CD274, CDH10, CDKN2A, CER1, CHGA, CHPF, CIMIP6, CLEC1A, CLEC2A, CLRN1, CMPK1, CNTF, CPA2, CRYGB, CXCL1, CXCR2, CYP2C9, DDC, DEFB108B, DENND6A, DERPC,
DESI2, DMBX1, DMRT1, DMRTB1, DNASE1L2, DPAGT1, DSG1, DZIP1, EGR3, ELOVL2, ELP5, EOMES, ERC1, ERP29, ERVFRD-1, ESPNL, FABP1, FABP9, FAM120A, FAM90A11, FBXL19, FGD2, FITM1, FLVCR1, FOXB1,
FOXC1, FOXG1, FSAF1, GADL1, GALNT15, GCA, GCGR, GCSAM, GLOD4, GOLGA6C, GOLGA8O, GPAT2, GPR37L1, GPR50, GRXCR2, GSC2, GSS, HAS2, HES2, HIGD1C, HLF, HMGB4, HMX1, IFIT2, IFNE,
KCNJ9, KLHL6, KLHL8, KLRF1, KRT13, KRT81, LAPTM5, LBX2, LCNL1, LHX2, LOC128125816, LPO, LRRC15, LRRC31, LY9, LYZL1, MAF, MAGEA9, MAMSTR, MEIG1, MIIP, MMP12, MOV10L1, MPO, MRPL57,
MS4A15, MSX2, MYEOV, MYO1G, NBPF9, NDN, NFATC3, NIM1K, NKPD1, NLRP5, NTSR2, NXF3, ODF4, OLAH, OLFM4, OR13G1, OR2G6, OR51L1, OR52P1, OR8H1, P2RY13, PABPN1, PALMD, PAX8, PCDHA3,
PCDHAC2, PCDHB9, PCDHGB1, PCYT1A, PECAM1, PHLDA1, PIK3CG, PITX3, PPP1R42, PPT1, PRB1, PRDM16, PRF1, PRR35, PRSS33, PRSS38, PSG1, PSMD7, QTMAN, RAB3IP, RASAL3, RHOD, RPL26L1, RPS18, RS1,
RSAD2, RTL9, SAMD12, SAMD15, SDR42E2, SEPTIN12, SERF1A, SERPINB3, SFXN4, SH2D1A, SHBG, SIGLEC7, SLAMF1, SLC22A11, SLC22A25, SLC36A3, SLC6A8, SLC9A2, SMTNL1, SNW1, SPATA31E1, SPDYC, SPICE1, SRGN, SSBP4,
SSTR1, STAP1, STAR, STRA8, SYNGR4, SYNPO, TACR2, TAF9B, TAGAP, TAS2R1, TBC1D26, TCAF2, TEKT2, TENT2, TGM7, THPO, THSD8, TLE7, TLR6, TM4SF20, TMEM132D, TMEM275, TMEM80, TOB1, TPH2,
TREML1, TRH, TRHR, TRPM8, TTC16, TTLL12, TTLL2, TUBB1, UGT1A10, UGT2A1, UNC13A, UPK3B, VSIG10L2, WNT10B, WNT11, YAP1, ZAR1L, ZNF286A
